Gene set: MCF7 MERCAPTOPURINE 100NM 24H
Species: Homo sapiens
Database: Enrichr library Sciplex Drug Perturbation Signatures 2025
Set type: genes differentially expressed after treatment with a drug or compound
Resource: https://jaspar.elixir.no/

Up-regulated or higher (498):
AARS1, ABCA12, ABCC5, ABCF2, ABHD18, ABL2, ACBD6, ACIN1, ACOX1, ACTR1A, ACTR3C, ADAMTS19, ADCY1, ADCY9, ADGRL1, ADGRV1, ADNP2, AGL, AGO2, AHCYL2, AHNAK, AKAP9, AKR1A1, AKR1B10, ALCAM,
ALDH3B2, AMFR, AMIGO2, AMZ1, ANKRD12, ANKRD13D, ANKRD17, ANKRD50, ANKS1B, ANO10, AOPEP, AP3S1, ARFGEF1, ARHGEF28, ARID2, ARMC9, ARMH4, ARRB1, ARRDC1, ASTN2, ATG7, ATMIN, ATP1B1, ATP6V1G1, ATP8A2,
ATP8B2, ATRAID, ATRNL1, AURKAIP1, BANP, BAZ2B, BCAR3, BCKDHB, BIRC6, BMPR2, BOD1, BRF1, CA2, CAB39L, CALCR, CAMK2D, CAMKMT, CAPN8, CC2D1A, CCDC92, CCSER1, CD44, CD46, CDH18, CDK19,
CDK8, CDSN, CERS2, CERS4, CFAP161, CHD9, CHEK2, CHPF, CHPT1, CKAP4, CLDN3, CLOCK, CLPTM1, CLU, CMTM4, CNKSR3, COL18A1, CPA6, CROT, CST3, CTNNA3, CTSA, CUTA, DCDC2, DCPH1,
DDAH1, DDB2, DENND1A, DENND5A, DHCR7, DIP2B, DIP2C, DNAH14, DNAJC5, DNMBP, DOCK6, DRAM1, ECE1, EEF1A2, EFCAB14, EGLN3, EHMT1, EI24, EIF4A3, EIF4G3, ELAPOR1, ELOVL2, ELP2, EMCN, ENTREP1,
EPB41L1, EPB41L2, EPHA6, ERBB4, ERG28, ERMP1, ERP44, ESR1, ETHE1, EVI5, EYA3, FAM107B, FAM168A, FAR1, FARP2, FBP1, FBRSL1, FBXL17, FBXL19, FBXL20, FER, FGF12, FGF13, FHIT, FIGN,
FLNB, FNDC10, FOXK2, FRMD3, FUT8, FYCO1, FZR1, GALNS, GALNT1, GAN, GDE1, GDI2, GFPT1, GIT1, GLCCI1, GLRA3, GNAS, GNPDA1, GNPTAB, GNS, GPC6, GPR137, GPR137C, GREB1L, GRINA,
GRSF1, GSN, GSTM3, GUSB, H2AC6, H2BC5, H4C8, HAGH, HAUS1, HDHD3, HECTD2, HECW2, HERC4, HID1, HLA-A, HNMT, HNRNPLL, HNRNPUL1, HS6ST3, HSCB, HSD17B4, HSPB1, HUWE1, IFI6, IGFBP2,
IGFBP4, IGFBP5, IL13RA1, IL6ST, INSIG1, INVS, IP6K2, ISOC1, ITFG1, ITM2B, ITPRID2, JTB, JUND, KDELR2, KIAA1217, KPNA6, KRT18, KRT19, KRT8, KTN1, LAPTM4A, LARGE1, LARP1, LEMD3, LGALS12,
LLGL2, LMBR1, LMNB2, LNPK, LONRF2, LRBA, LRP1B, LRRFIP2, LTAP1, LTBP1, LURAP1L, MACROD2, MALRD1, MAML3, MAN1A1, MAP3K1, MARCHF9, MAVS, MBNL3, MECOM, MED13, MED25, METTL9, MICALL2, MKLN1,
MLPH, MMP16, MPG, MROH1, MRPL37, MRS2, MRTFB, MSI2, MSL2, MUC1, MUC16, MUSK, MYO16, N4BP2L2, NAALADL2, NAV1, NBEAL2, NCKAP1, NCKAP5, NDRG3, NEK1, NFE2L1, NHSL1, NOTCH3, NPY1R,
NR6A1, NRCAM, NRG3, NUP210L, OPHN1, P4HB, PACS1, PALLD, PANK3, PARD3B, PARD6B, PCDHGA1, PCSK2, PCSK7, PDE4C, PDE8A, PDXK, PDZRN3, PERP, PGPEP1, PHKB, PHLDA3, PI4KA, PI4KB, PIK3C2A,
PIP5K1A, PITPNA, PKN1, PKNOX1, PLCB1, PLCB4, PLCXD3, PLEKHA5, PLOD2, PLPP3, PLXDC2, PMEPA1, PNISR, POFUT4, POGZ, POLR1D, PPCDC, PPIL2, PPP1R12B, PPP1R15B, PPP2R2A, PPP6R3, PRELID2, PRKCA, PRKCE,
PRXL2A, PSD3, PSMD7, PTK2, PTOV1, PTTG1IP, PURA, QKI, QPRT, RAB11FIP3, RAB3D, RAB40C, RAB6A, RAD9A, RAMP3, RANBP9, RAP1B, RAPH1, RBM15, RBM39, RBM6, RBMS1, RCC2, REEP3, RET,
RGS17, RGS6, RHBDD3, RHOB, RIN2, RNASEK, RNF114, RNF150, RNF43, RPS5, RTN3, RYK, S100A6, SAMTOR, SATB2, SBF2, SCFD1, SDK1, SEMA5A, SERPINA3, SETD2, SFTPA2, SFXN1, SFXN2, SH3GLB2,
SH3YL1, SIPA1L1, SIRT2, SKAP2, SLC19A2, SLC24A3, SLC26A2, SLC2A10, SLC2A6, SLC31A1, SLC35E2B, SLC37A1, SLC38A2, SLC39A6, SLC3A2, SLC44A2, SLC5A3, SLC6A14, SMG6, SMIM44, SMYD3, SNRPB, SNX29, SORT1, SPATS2,
SPOP, SPOPL, SPTSSB, SREK1, SRGAP1, SS18, SSH2, ST3GAL2, ST6GALNAC2, STAM2, STARD10, STARD3, STC2, STIM2, STK38, STXBP4, SUGP2, SULF2, SUMF2, SYMPK, SYTL2, TAF15, TAF4, TAF7, TANC2,
TAOK1, TBC1D17, TBC1D9, TBL1XR1, TESK2, TFF3, TGIF1, THEM6, THSD4, TINCR, TMC4, TMCC1, TMED10, TMED4, TMEM181, TMEM238, TMEM64, TMEM65, TMEM94, TMTC2, TMX2, TNKS2, TNRC18, TOB1, TOM1L2,
TOP3A, TOP6BL, TRAM1, TRAM2, TRERF1, TRIM56, TSC2, TSC22D2, TSPAN17, TSTD1, TTBK2, TULP4, TYW1B, UBE2R2, UBR1, UBR3, UBR4, UBXN7, UGCG, UQCRH, USP32, USP34, USP48, USP54, VAV3,
VPS26A, VPS53, VTI1A, WAC, WDFY3, WDR59, WIPF1, WWOX, XBP1, XPR1, YIPF4, YTHDF1, ZBTB38, ZBTB4, ZBTB44, ZCCHC7, ZDHHC14, ZDHHC7, ZFR, ZMYM2, ZNF281, ZNF787, ZNF804B

Down-regulated or lower (499):
ADGRG6, LRRFIP1, STIP1, RNGTT, LIN9, EVL, BRIP1, SRRM1, CDK6, ANAPC16, RPS19, HNRNPR, SNX5, TPM3, TPM1, TUBB, SLC25A2, NHP2, ADIPOR2, RPS4X, WWC2, RPL11, EIF2S1, RDX, TLK2,
LDLR, FLNA, GRHL2, PLXNA4, ITGB6, EHBP1, HSP90AB1, CLDN4, PHB1, DLC1, TRIM28, RXRA, HM13, JUP, PFN1, RPL8, MTMR14, ECPAS, LRIF1, RPLP0, PPP1CA, EPB41, CHLSN, ARID1B, SF3B3,
BAG3, PTGES3, TAC4, ASXL2, PDIA4, CA12, RAD51B, PDIA6, ANP32A, DAAM1, POTEF, BMP7, LDAH, MAP3K20, MGMT, BTBD2, BSG, DST, ERBB3, RPS7, SAP30BP, IP6K1, NF1, NUP210, SLCO3A1,
PRRC2B, PREX1, MARCHF6, PRDX5, MRPL13, TAF3, RPS3, NT5C2, ZMYND8, GNAQ, ZSWIM5, GSK3B, ATP9A, GAPDH, GLG1, PTPRA, TMED8, MED13L, RASSF3, CHD7, CAPZB, CMIP, PIK3R1, RPL7A, MCM6,
SEPTIN9, MLLT3, HNRNPU, ZC3H18, SCAF11, TBL1X, VAV2, EXOC4, MGA, ADPGK, HMGB1, PSMA7, WEE1, PUM2, RTF2, MYCBP2, UGDH, DCAF4, HNRNPC, SKIL, CLIP1, NCOR2, MARK3, IRF2BPL, AK1,
DNAJC1, RPN2, PSEN1, MIDEAS, CANT1, FMN1, ASAP1, TXN2, ABCC1, PRR11, TANK, HEATR1, PHF14, EEF1A1, PTPN12, ZFP36L2, TPX2, EIF4B, DDX27, VGLL4, SGCG, ARSG, GATAD2A, PRPF6, DENND4C,
XPO1, DOCK4, TPT1, BAZ1B, MTSS1, CTNND2, NUBPL, RPL10A, EXOC6B, EPPK1, CCT2, THRAP3, CCDC170, RPL32, GRB2, ELOF1, NUDC, TMSB4X, PRKDC, PRPF40A, INTS2, UBE2H, ENO1, CCNY, CHD4,
MLLT10, HOMER2, CHD6, ZNF609, ANXA2, NCOA3, MYADM, PPP2R5C, XRCC5, FOXN3, SRGAP2B, MYO5A, MYL12A, SRRM2, TMSB10, GLYR1, RPL27A, ZNRF3, ASPM, ESYT2, CUX1, MED12, ZBTB35, ABCC3, MACF1,
CANX, NUCKS1, CHCHD3, EEF2, NEBL, EIF4G1, PBRM1, STRBP, PITPNC1, ANP32B, ENOSF1, USP6NL, BRWD1, KDM4C, CYRIB, YWHAZ, NRBP1, AREG, PHC3, BRI3BP, ABI2, DOCK1, SPPL2A, CD81, NFX1,
CAMSAP2, DGKH, NSD1, DSCAM, UGGT1, UBE2D3, PLEC, ATF5, RNASEH1, CELF1, RPL30, SRGAP2, UBE2B, MDM2, MEF2A, SERINC5, SMURF2, RPS6KA5, RPL13A, VPS72, MAP3K14, EEA1, RPS8, LDLRAD4, CBFA2T2,
MCC, RMND5B, TRIM37, SMAD3, MAP4, AMBRA1, STK24, ACAP2, U2SURP, NUP160, SND1, TOPBP1, ITGB4, KIF1B, RPS17, CFDP1, FANCC, FNDC3A, MLEC, SELENOI, NEDD4, MECP2, SLTM, RPS14, RCOR1,
RPS6, DDI2, PGR, ACTG1, RPL35A, UBA52, ABR, SLC25A21, TPR, UBAP2L, CACNG4, PAWR, RNF168, TFF1, NCAM2, ASCC3, ATXN7L1, NSMCE2, UVRAG, BASP1, OGA, AFF4, ZRANB3, EIF3B, RPS2,
SVIL, PSMD6, VCL, DHX9, EMP2, MRPL41, ZNF638, KCNK6, PFDN4, ATXN2, RPRD2, H1-10, SIN3A, GALNT10, GNB1, KRT80, SPTAN1, TENM3, ANKRD13C, MCM4, GTF3C1, MACC1, PRRC2C, TCF7L1, RALY,
CCT4, ASAP2, BRCA2, SACK1B, RASA2, BRCA1, SNX8, GTF2IRD1, UBR5, CLDN7, NEMF, RANBP17, IMMP2L, CLTC, RPLP1, RSF1, RPL18, GABPB2, RPL19, LPP, AP2M1, IQGAP1, AGR2, AGAP1, KAT6B,
TUG1, SKA2, YWHAE, SLC38A1, RPLP2, PSMD14, SET, INO80, REPS1, ATP5F1E, TMOD3, DSPP, ANKRD11, TMEM164, NAA25, SMARCC2, UBA2, ATAD2, VMP1, DOCK5, ATP1A4, PFKL, GSE1, RNF213, PARN,
REV3L, GNA12, EIF3I, HNRNPA1, PABPC1, TCF7L2, SMC5, FCHSD2, RREB1, PIEZO1, TOP2A, ARPC2, RPL38, PFKFB3, SIDT1, GNAI2, MYO1E, DSTN, UBL3, CACUL1, RNASE3, ATP2A2, RNF149, PATJ, CALR,
TRPM7, GALNT6, LOC112694756, H3-3B, POLR1A, CCND1, SYNE2, PUS7, MAPKAP1, TBCD, TEAD1, RAB22A, RPSA, PDIA3, NOP58, TUBA1B, RPS29, PPP3CA, CSDE1, VPS51, NVL, SEC16A, PSMC5, CDYL, DPP8,
ACTN1, TOP1, RBM33, SHANK2, SUPT16H, RNASE1, GNA14, CLASP1, RACK1, TTC3, LMNA, SFMBT2, VARS1, CDH15, STMN1, FOXJ3, HSPA4, RPL15, RHPN2, NCOA2, IGF1R, TGFB2, TPD52L1, PTGES2, SH3BP5,
TNPO1, HEATR6, GPATCH8, WWC1, WDHD1, TGOLN2, FOXK1, HSP90AA1, RAB10, NCAPD2, NUP98, ATP6AP1, VPS13B, ACSL3, MRTFA, COX8A, EPHA4, POLR2L, ACTN4, ZMIZ1, EIF1, TFDP2, SLC7A2, ST8SIA4, COX7A2,
TPM4, APBB2, XPO4, UBE2N, VDAC2, RPN1, PTPRE, MKI67, TMPO, LITAF, RAD51C, ZKSCAN1, SLC20A2, XPO6, RUNX1, BCAS3, JARID2, APPBP2, APRT, UBE3A, TLE1, OLA1, TJP1, ZNRF1
